Organism: Homo sapiens
Source: Harmonizome dataset LINCS L1000 CMAP CRISPR Knockout Consensus Signatures
Set type: gene perturbation
Association: gene-gene associations by differential expression of gene A following perturbation of gene B
Measurement: gene expression by L1000 assay

Increased expression (250):
FABP7, HOPX, ARID4A, ADO, SERPINE2, CD52, CD59, MSMO1, LYZ, KYNU, AK4, TSPAN6, DMAC2L, MOCOS, LY96, NRN1, SELENOP, NIBAN1, SPARCL1, EGR2, ARPC5, GTF2H5, RBM3, LGALS13, SERPINB9,
SPTSSA, CLEC2B, CSTA, PEG3, LAPTM4B, RNF167, CHI3L2, RPS4Y1, AGT, CARHSP1, S100P, LTF, TXNDC9, TSPAN8, CD53, ARHGEF3, CPVL, CHPT1, PDE4B, GEMIN2, PPP2R3C, HBB, HNMT, CKS2, S100A7,
IARS2, TM4SF1, EIF1AY, UGT2B28, F2R, CNIH1, PLA2G2A, FABP4, POLE2, EAPP, RNASE6, SELL, CD48, NDN, CTSS, ITIH2, DNAJC12, LXN, DCK, DRC9, NUP37, A2M, RRAGA, RPA3, GGH,
CAMK2N1, TMEM14B, MARCKS, POLE3, NMU, COMMD10, PSMD10, EPAS1, SKAP2, HHEX, CETN2, GCA, MAD2L1, AGA, GIMAP4, CCNA2, PRKACB, CPE, GPM6B, IGFBP1, GSTA4, EIF3I, SNX10, ZNF226, ABLIM1,
SAMSN1, TMEM106B, SPINK2, CHMP5, IQGAP2, REEP5, COMMD8, CPS1, TSPAN13, FCGBP, SRP72, PEX3, CDK1, MS4A4A, IFI16, BCL11B, MMD, SAR1B, MANSC1, CSRP3, FABP5, GPM6A, MTERF3, MYO1C, ANG,
GIMAP6, TMX1, PLGRKT, APOC2, KDM5D, SELENOF, CDC42, RPS5, SEC23A, GPR37, AKR1B10, LPAR6, CA2, SET, DYNLT1, PLSCR4, TCEAL1, JPT1, NUSAP1, LCK, RFK, STOM, DPYSL3, GPR65, AHSG,
LUM, OSTM1, COXFA4, IL13RA2, FGF13, SHTN1, TFPI, HIGD1A, RAD23B, GIMAP5, AFP, ITGAE, RARRES1, CYTL1, KRT10, OXSM, NSL1, SLC1A1, SOX9, KLRB1, ITGA6, NIPSNAP2, TSPAN31, HMMR, PBX1,
POLB, PEX2, PSMA6, PCSK1, MREG, GDI2, BEX4, LMO2, NDFIP1, CD2, SKP1, APOBEC3A, CREM, FKBP1B, RBKS, SRPX, IL15, NDUFB5, GNG10, MCL1, EIF5A, AKAP7, CASP8, MAGT1, NDUFB6,
CD86, ANOS1, FZD6, MRPS16, SERPINA7, IGFBP2, MAP7, PSME1, MOB4, NCOA4, ARL1, SERPINA3, RASSF2, ARHGDIB, CHIC2, ACTR10, ANXA3, PHLDA1, ATG5, NAB1, GPR171, YIPF5, CD69, LY6D, HMGCS1,
GSTO1, MAT2B, CLCA1, UBE2E3, COPS4, IMPA1, TMEM267, ATP6V1D, SNRPG, TMSB15A, ARL6IP1, KRCC1, MCUB, COQ2, CDKN3, MOCS2, VNN2, PCNA, MED7, TYRP1, KLF5, CHN2, EVI2A, HMGN4, TAF9B

Decreased expression (248):
HSPB1, TCTA, CA12, MMP1, SCGB2A1, AKAP8, NOTCH1, AMOTL2, XIC, TNNT1, FBN2, ACADVL, DDAH1, FZD2, PILRB, BRD4, CD9, SMAD7, AZU1, FASN, HMOX1, ANKRD11, NEAT1, PTK2B, LYN,
UBA1, PLXNA1, CTSD, GOLIM4, EPS8L2, SNRNP70, PKD1P1, GADD45A, DGKZ, SLIT2, SCPEP1, NPIPA1, SCNN1A, HOXC10, IPO13, ZMYND8, PLXNB2, POSTN, HSPA1A, ZNF580, CCND1, RGS16, TPSAB1, LY6E, BASP1,
GREM1, TENM3, DYNLL1, SPINT1, TIMM22, ABCF3, SPRY2, HSPB8, CTBP2, BMP2, SRRT, PCOLCE, CPSF1, RABEP2, SPATA20, ASNS, NCOR2, CHST2, CTSZ, RBM10, NXN, ASS1, CUEDC1, REPIN1, TIMP3,
NOTCH3, SLC2A6, COL9A2, TPBG, SAFB2, EMX2, MAN2C1, DLX5, INPPL1, ADIRF, H1-2, PCOLCE2, INHBA, CDK5RAP3, SMARCC2, STX4, PPIB, KDM6A, ISYNA1, VARS1, TENT4A, GAS6, MOK, BSCL2, CHD4,
COL16A1, PGGHG, PAPSS2, DNAJC2, AGAP1, TWIST1, ZZEF1, EIF6, LAMA5, STC2, ARID1A, BRD2, TGFB1, LSR, TNK2, PSMD2, ACTN4, USP47, SCRIB, CBS, MAPK8IP3, FGFR1, SLC4A2, SRRM2, ASAP2,
AKAP9, REX1BD, BAZ2A, AOC1, PRKD2, ELANE, PLAAT3, NVL, NDRG1, STK25, PRODH, SPG7, PKM, P3H2, SPINK1, WDR13, SIX1, PLXND1, SMYD3, LRP4, MAPKBP1, AP3D1, UCHL1, VPS51, SLC75A1,
SF3B2, MPRIP, HERC1, AFF1, DGCR8, TSC2, AKAP8L, KRT18, SQSTM1, NXF1, PLD3, ZNF423, FNDC3B, EML3, KMT2A, CBX6, BGN, KEAP1, BLNK, CTSL, ELAC2, HNRNPM, DKK1, ANAPC2, MICAL1,
FOXD1, PAN2, RND3, HIP1, ACIN1, MID1, CNOT3, MYOF, PI4KA, NCDN, ASPA, MNAT1, PDGFA, RHBDF1, CLIP2, SYNE3, PIEZO1, WDR6, CHAC1, EIF5B, INTS1, SCGB2A2, PNISR, TRIP6, SUPV3L1,
MICALL2, FBLN1, TACC2, COPG1, SERPINH1, HIP1R, MB, MGRN1, DOCK9, DST, OFD1, CDKN2A, PFKM, GNA11, MTA1, QPRT, LONP1, TCIRG1, FAM50A, BIN1, PARP6, HAS1, SLC36A1, SLC20A1, DDX39A,
MAP1A, MAZ, CCDC92, GNAS, LAMB2, ARHGEF7, SAFB, PABPC4, SLC38A1, CCND3, ACAN, RAD23A, CDR2L, TYK2, ACSL1, SART1, ZDHHC11, GAREM1, CENPT, CUX1, TPD52L2, ITSN2, ADGRF5

Set: THPO
thrombopoietin. Megakaryocytopoiesis is the cellular development process that leads to platelet production. The main functional protein encoded by this gene is a humoral growth factor that is necessary for megakaryocyte proliferation and maturation, as well as for thrombopoiesis. This protein is the ligand for MLP/C_MPL, the product of myeloproliferative leukemia virus oncogene. Mutations in this gene are the cause of thrombocythemia 1. Alternative promoter usage and differential splicing result in multiple transcript variants differing in the 5' UTR and/or coding region. Multiple AUG codons upstream of the main open reading frame (ORF) have been identified, and these upstream AUGs inhibit translation of the main ORF at different extent. [provided by RefSeq, Feb 2014] (NCBI Entrez Gene Database, 7066)
Link: https://ncbi.nlm.nih.gov/gene/7066
